CPC019 VCAP 6H-BRD-K96076993-10.0
Homo sapiens, Enrichr library LINCS L1000 Chem Pert

Set type: genes differentially expressed after treatment with a drug or compound
Resource: https://clue.io/

Up-regulated or higher (109):
ABCA1, ADAM10, ADCY2, ADH5, AKAP13, AKAP8L, AKAP9, ALDH18A1, ALDOB, AMT, AMZ2, ANKRD12, ANP32A, ANP32E, AP2S1, APEH, APOE, ARF6, ARHGAP12, ARID5A, ASRGL1, ATG4B, ATN1, AURKA, B9D2,
BSPRY, C11ORF48, C11orf71, C2CD5, C5, CASKIN2, CBLL1, CCDC25, CCHCR1, CCL25, CCR3, CD40, CD55, CD81, CDHR1, CETN1, CLEC16A, CLN3, CNTN1, COL11A2, COL8A2, COQ8A, CRBN, CRISP3, CRY2,
CRYGC, CYLD, CYP2J2, DCAF10, DENND1C, DICER1, DNAH9, DPF2, DTL, EML3, EP300, ERGIC3, ERLIN1, ESR1, GAPDH, GAPVD1, GOLGB1, GREM2, GRID2, GTPBP1, HADHA, HAX1, HEMK1, HNF4G, HSD17B11,
HSP90B1, HSPH1, JPT2, JUN, KCNMA1, KLHL21, LYRM1, MAIP1, MELK, MPC2, NR1H2, NREP, NUP62, PHGDH, POLG2, PPARG, PPID, PRCP, PTK2B, RBM15B, REG1CP, RITA1, RTCB, SHB, SMG7-AS1,
STIMATE, STXBP2, SYNGR3, TMEM258, TPI1, UBE3B, XBP1, ZNF329, ZNF586

Down-regulated or lower (33):
SMNDC1 CD24 PLCB3 FAM149B1 LMX1B BCL6 EPHX2 KLF9 EED BAHCC1 LINC01565 YRDC FAM153A KCNA2 ATP2B1 ABCE1 GABRQ PRAMEF11 KLK13 TBK1 MRPL19 DPT HAUS7 TRAM2 ANO10
IKBKE CD163 MAGI2 LPGAT1 L1CAM ZNF451 NR4A3 CAPG
